# CPC012 A375 6H-a8674-10.0

Organism: Homo sapiens
Source: Enrichr library LINCS L1000 Chem Pert
Set type: genes differentially expressed after treatment with a drug or compound
Resource: https://clue.io/

Up-regulated or higher (8):
- ARHGAP35 (Rho GTPase activating protein 35)
- CDHR1 (cadherin related family member 1)
- ERLIN1 (ER lipid raft associated 1)
- HTR5A (5-hydroxytryptamine receptor 5A)
- IGHM (immunoglobulin heavy constant mu)
- MNAT1 (MNAT1 component of CDK activating kinase)
- PTK2B (protein tyrosine kinase 2 beta)
- TBC1D1 (TBC1 domain family member 1)

Down-regulated or lower (3):
C2CD2, DAXX, TFEB
